# BRD-K08533345

Organism: Homo sapiens
Source: Harmonizome dataset LINCS L1000 CMAP Chemical Perturbation Consensus Signatures
Set type: small molecule perturbation
Association: gene-small molecule associations by differential expression of gene following small molecule perturbation
Measurement: gene expression by L1000 assay

Increased expression (151):
PSRC1, HOXA10, LSM6, DPY19L4, NUP54, MMACHC, TIA1, NIF3L1, OSGEPL1, KLF5, DNAAF2, TMEM223, PDSS2, FPGS, THAP12, RYK, TCEAL1, CDKN2AIP, FZD1, CPPED1, DEPDC1, DIMT1, USP14, GTPBP8, INTS3,
SIRT5, IL7, MAIP1, SPDL1, HMGXB4, GEMIN6, TMEM106B, FADD, TUBGCP3, RFC4, MAD2L1, ERO1A, TMEM260, APEX1, DCK, B9D1, SNUPN, MNAT1, SNRPD1, CCDC85B, GNG10, MPG, MACROD1, GEMIN2, DEK,
CUL5, TFAM, UMPS, TRIAP1, NSL1, LRRC40, FASTKD3, SOCS5, ZWINT, NAGLU, BCKDHB, RNLS, ZBED5, WSB1, NUDT6, ZNF692, GINS1, SNRPG, TOP2A, CDKN3, TIMM9, CCNB2, FGF7, TMX1, MRPS27,
RAD51D, GALE, HNF4A, MTPAP, WTAP, CDC7, COA4, NIP7, KRAS, ORC2, NAA15, PPP4R1, RMI1, PRKD3, ATF1, EXOSC2, TSEN2, THOC1, TEX30, SMARCE1, NUCKS1, DNAJC24, GINS2, TRMT61B, SCARA3,
FPGT, SUCLG2, DARS1, GPSM2, TMEM126B, PCDHGA10, FAM50B, H2AX, TRIP13, AKAP4, IGFBP7, MRPL9, IKZF4, CYP2A13, PHACTR2, ANAPC10, LCMT2, MRPS28, MIS18A, GSTCD, DARS2, AASDHPPT, KLF3-AS1, GREM2, MRPL48,
GPX2, HEMK2, CNOT7, NAE1, EEF1E1, PTPN12, PRMT3, PBK, RSRC1, HAUS4, C1RL, LEPROT, MRPL3, COQ9, CAMKK2, HNMT, RANBP1, UTP25, OPA3, COA3, PFN2, C9orf40, EBAG9, MGAT2, WSCD1,
APIP

Decreased expression (173):
HSPA6 BAG3 IQGAP1 HYOU1 HSPH1 DNAJB1 SEC31A AFF1 EPRS1 HMOX1 HSP90B1 XBP1 HSPA5 COPG1 KLHL18 AHSA1 DDIT4 ATF4 WNK1 L1CAM TUFT1 RNF10 ZNF473 SH3GL3 TSPYL2
HLA-C HERPUD1 SEPTIN6 KIAA0513 FARP2 DYNC1H1 AOC2 NPIPA1 GLA ISG20 SLC4A3 P4HA2 HLA-F P4HB IL2RG DNAJB4 ZFAND5 TSC22D3 SEMA4A LY9 MKNK2 DNAJA1 SPAG9 TRIP12 TTC21B
PKD1P1 DNAJB6 HECA ARHGAP32 KLHL21 CLTB MRTFA ENDOU GCC1 HLA-B OGA ABHD4 SEL1L ATG13 FEM1C NXF1 ABL2 HLA-G ULK1 ASNS NOL3 GAL3ST1 SH3BP5 CALCOCO2 KRT2
MPZ FAM117A SLC3A2 BAMBI IK BTNL2 RAB5B EFNA1 PLEKHM1 DNAJB9 GNRH1 ZRSR2 FAM53C KCNAB2 MARS1 SLC26A6 AKAP17A MAST3 PTPN1 ATF3 KLHL25 CRELD2 ACOT7 SDF2L1 AP3B2
KRT75 GPC4 TNFSF9 RGS2 SLC1A4 ZNF365 CRABP1 OCRL GOLGB1 UBAP2 JAK1 EEIG1 PDXDC1 CTH SND1 BRAP AGPAT4 AACS PDIA6 HSPA1L UBE2O MACO1 CARS1 NELL2 CLK3
UBR4 SNRK CRY2 SLC39A14 CRYBG1 PIK3R3 FOXJ3 SCARB1 ADGRG1 GPRASP1 SLC7A5 ATXN2L KRT9 ELMO1 CD300C ZNF215 KRT76 MEF2A DPYSL4 ATP6V0C PROSER1 ZC3HAV1 GOSR2 RLBP1 NANS
PPP1R15A NDEL1 MBOAT7 HLA-E WFS1 SCTR MKRN1 CBX4 SLC33A1 HSPA4 RBBP6 FICD PDCD4 CEMIP2 DDX27 CELSR3 NT5DC3 ORC1 RIMS3 ATF7IP2 ACO2 PAIP2B NEDD9
